# CPC013 HT29 6H-BRD-K97764662-10.0

Organism: Homo sapiens
Source: Enrichr library LINCS L1000 Chem Pert
Set type: genes differentially expressed after treatment with a drug or compound
Resource: https://clue.io/

Up-regulated or higher (14):
ADCY2, ADH5, ASRGL1, BATF, CDHR1, CYP2W1, DCAF10, DSG2, JUN, MNAT1, NOTCH1, RBM15B, SNCA, TRIM13

Down-regulated or lower (5):
BCLAF1 AURKA HUS1 SYNRG NOS3
